# Homogenates Epithelial-Specific Sprouty2-Deleted Littermate GSE160854 1

Organism: Mus musculus
Source: Enrichr library RNAseq Automatic GEO Signatures Mouse
Set type: genes differentially expressed between conditions of a GEO RNA-seq study

Up-regulated or higher (250):
Zfp62, Cdk17, RP23-389K5.5, Utp14a, Muc2, Rab27b, Rev1, C330018D20Rik, Slc38a9, Zfp433, mt-Nd3, Vsig2, Smim10l1, Ska1, Irs2, Ntaq1, Mbd4, Gm14654, Cep162, B3gnt5, Zfp182, Btg1, Zfp113, Hikeshi, Brd8dc,
Mapk1ip1, Tfpi, Tfip11, Anxa3, Gpbp1l1, Nt5m, Lpcat2, Ccdc50, Ube2q2, Vldlr, Apob, Trim46, Zkscan3, Snx20, Ing3, Cpt1b, Dhtkd1, GM10040, Tmem72, Xndc1, Zfp397, Snx5, Pan3, Gm14305, Ffar4,
Pyurf, Gstm1, Sirt1, Shfl, Vill, Rint1, Gfi1, P4ha1, Gm11735, Ano7, Appl2, BC003331, Sval1, Zfp738, Med30, Sephs2, Slc25a20, Tatdn3, Etv4, Ythdc1, Paip2, Il15ra, Sdccag8, Cps1, Zfp386,
Cspp1, Pyroxd1, Pdcd5-ps, Sh2d6, Aspm, Reg4, Il17rb, Rnpc3, Mrps30, Cmc4, Steap4, Cma1, Trpc1, Cyp2d37-ps, Tmem35b, Ugt1a6a, 9430015G10Rik, Spink1, Dusp6, Mtif2, Gm21596, Pde4a, mt-Nd2, Clec2e, Cript,
Zbtb44, Gm10273, Cd46, Hes1, Rbm39, Gm38356, Rbm5, Uchl5, Ift81, Tra2a, Eif4a2, Gm42715, Zfp759, Ndufaf1, Tprkb, Zfp1006, 5730480H06Rik, Gm37313, Pex5l, Dhdh, Arrdc3, Kcnh6, Yipf4, Mier3, 2010010A06Rik,
Plscr4, Pax6, Gm16199, Zfp595, Kin, Thap6, Cttnbp2, Bcas1, Klhdc1, Ccdc77, Nudcd1, Gin1, Sytl2, Commd8, Tc2n, Pnrc1, Rnf39, Mdn1, AW549877, Zfp950, Carf, Pde2a, Ntm, Gal3st2, Slc13a2,
Ctdspl2, Bmp2, Tsga10, Tial1, Cyren, Gal3st2c, GM11518, Telo2, Nxpe4, Clca3a2, Rbm34, Abo, Zfp825, Ypel3, Lrriq3, Atoh1, Oxnad1, Xlr4b, Brd8, Lrif1, Hkdc1, Nupr1, Rassf6, Ccdc14, Asb16,
Myo18b, Duxbl1, Utp11, Agr2, Auh, St3gal6, Fmo5, Gm21811, Rab27a, Hpn, Slc16a12, Zg16, 2010315B03Rik, CAAA01180111.1, Mettl25, Zfp101, Ckmt2, Nck1, Stradb, Noct, Gm45015, Fam221a, Cep78, Ces2d-ps, Slc1a4,
Tmx3, Ffar2, Gm10108, Ugt1a6b, Tbx6, P2rx7, Hace1, Gm4631, Spink4, Hepacam2, Nr1d2, Kyat1, Gm11830, Lamtor3, Efna1, Tia1, Tatdn1, Letm2, Gm2011, Rep15, Etv5, Pck1, Cdkn2b, Utp14b, Ivns1abp,
Mtpap, Pde6h, Bnip3, Dnah9, Gm12693, Clec2d, Fgf12, Ift56, Guf1, D030056L22Rik, Rps27a-ps3, Oip5, Cpa2, Cfap53, Osbpl8, Ptn, Cdkn1c, Srrd, C1d, Hps4, GM21967, Cep63, Rida, Mterf2, Zscan26

Down-regulated or lower (250):
AIM1, Sfn, Pik3r2, Galnt6, Gda, Lpar5, Gm6206, Lrrc20, Jup, Atosb, Plekhh3, Tnik, Lasp1, Ttc7, Bdh1, Gm7666, Erf, Zfp592, Fat1, Nol4l, Cdc42se1, Zbtb7b, Slc2a13, Tmem51, Metrnl,
Tppp3, Aldh1l1, AI661453, Rab11fip1, Cela1, Atxn1l, Rps6ka1, Gpa33, Coro2a, Tgfa, Sh3bp4, Slc45a3, Pgs1, Akap13, Krt84, Fzr1, Vps18, Spire2, Myh14, Homez, Pgp, Pgpep1, Bcorl1, Sack1h, Plekhm1, Epha2,
Znfx1, Arap1, Ddr1, Lzts3, Ppp1r9b, Gipc1, Ppp1r35, Pias4, Micall2, Zfp251, Syn2, Cdc42bpb, Pdlim2, Vps37b, Chmp1a, C2cd2l, Git1, Arhgap8, Diaph1, Elovl1, Ptpru, Pcdh17, Gprc5a, Map3k11, Mpv17l2,
Scnn1a, Clcn5, Efhd2, Tsc22d4, Ankrd9, Bicdl2, Bad, Ppard, Dhcr24, Ap2a1, Casp14, Hnf1b, Tac1, Bcl9, Bspry, Timm23, Guca2a, Kctd10, Clptm1, Specc1, Gm8783, Mfsd12, Ahdc1, Ankrd52, Niban2,
Wwc1, Ppp1r37, Atxn7l3, Slc4a4, Bcor, Agpat4, Vipr1, Man2b1, Med22, B4galt1, Eif4a-ps4, Lamc2, Osgin1, Tle4, B4galnt2, Acta1, Samd4b, Shroom3, Cd82, Smim1, Supt6, Krt14, Midn, Actn4, Trp53bp2,
Spry2, Hs6st1, Ucp2, Itga6, Cep170b, Cd151, Slc25a24, Urgcp, Clip2, Ercc3, Capn15, Lmna, Ppp1r1b, Smad3, Fkbp5, Rab43, Myh9, Gm45234, Tubb2b, Srebf2, Hmgxb3, Dok4, Zfp703, Nfe2l3, Zfp687,
Ephb2, Eif6, St14, Ogfr, Mgam, Oat, Zmiz2, Syngr1, Gas2l1, Nptxr, Kcnq1, Actg1, Eva1b, Dis3l2, Hid1, Gm28035, Pkp1, Rtn4rl1, Psmd3, Hoxb13, Mal, Lypla2, Ctse, Lhpp, Pgd,
Spata2, Fhip1a, Amd2, Fxyd4, Cyp2j9, Rnf41, Dip2a, Nos1, Pard6b, Itpr3, Hmga1, Traf4, Plbd2, Cd55, Gm12252, Sgsm3, Ptpn1, Pcdh1, Nbeal2, Tjp3, Llgl2, P2ry6, Ttll12, Calb2, Arf3,
Faap100, Med26, Bcl9l, Cnot12, Lrrc41, Chadl, Ly6m, Epn3, Rnf43, Nacc1, Plekhg3, Bcl3, Efnb1, Lypd8l, Mex3d, Klf13, Trappc10, Krt19, Rara, Lrig1, Gna11, Itga3, Slx9, Dok7, Setd1b,
Daglb, Slc5a1, Alox15, Duxbl1, Card10, Dgkz, Notch1, Lad1, St3gal3, Scd2, Mnx1, Trp53i11, Axin1, Usp49, Cdhr5, Caskin2, Tnk2, Fam43a, Dnmbp, Gm15801, Pigt, Slc39a4, Rgs3, Iqsec2

Study: GSE160854
